Organism: Homo sapiens
Source: Enrichr library LINCS L1000 Chem Pert Consensus Sigs
Set type: genes differentially expressed after treatment with a drug or compound
Resource: https://maayanlab.cloud/sigcom-lincs/#/Download

Up-regulated or higher (244):
MPO, NBPF10, TTN, PIEZO1, GNAS, SPR, TYMP, APOB, EPB41L2, PTTG1IP, LDOC1, APOH, PPP3CA, MACF1, SSBP2, SON, CAP2, CDC42EP3, CELF2, BID, PLOD2, MAMLD1, NOTCH2, ARL4A, NOX4,
PRKAR2B, RNF167, TRPS1, RIN2, EPHA4, HIC2, APOBEC3B, CD38, TYMS, YAP1, APOA2, UPK1B, IFI16, CYBRD1, VCL, FAM168B, GREM1, PTN, DPP4, PNMA8A, SLC11A1, PNMA1, MME, WDR7, AMOTL2,
E2F2, HTRA1, GNA11, CEACAM1, CYFIP2, AKT1, MAP7, ZFR, PSRC1, MYH10, S100A7, ASGR2, SMC4, NPY, GIMAP4, SPTAN1, SPART, HEG1, PEG3, ROBO1, CD99, ASPM, PMP22, RHOBTB1, CXCL1,
HSPA6, LXN, CDH11, COLEC12, CKAP4, CCL2, JPT2, MYBL1, CDC73, DYRK3, GYG1, CAB39, LRRC17, NPAS2, COL5A2, LAMA3, GALNT11, SSPN, TLR4, KCNE4, TBL1X, PEG10, NFE2, MN1, IGLL1,
RRAS2, NACC2, FMOD, CYTIP, SLC1A2, NUP85, CDC25B, EFEMP1, CENPF, SULF1, LCN2, GNA15, FN1, DICER1, THBS1, DPYD, THEMIS2, CUX1, PLXNB2, PICALM, SERPINB2, FAM120A, TNS3, CADM1, RRM2,
CCNG2, KDM3A, COL2A1, KCTD12, JAK1, RRP12, ABAT, PAPSS2, TM4SF1, TRIP13, TNC, HMGB2, MCUB, DERL2, KYNU, FAM171A1, C5AR1, LRP2, HK3, SLC38A1, CYTL1, DDX17, F5, NRIP3, REG3A,
SELL, PNOC, CCR2, PDZRN3, AHNAK, CDC25A, SLC16A6, NEBL, CYP1B1, GIMAP6, CSGALNACT1, COBLL1, PCK1, FCER1A, RASA1, AHCYL1, REXO2, GPER1, FSTL1, PTX3, APOA1, CENPU, PPP1R3C, MCM10, SERPINB9,
ABCC5, PDLIM3, TENM3, SLC36A1, ALOX5, PANK2, EIF5B, DCLK1, ADIPOR2, UBE4A, PTGIS, NFIC, SMC2, OPN3, SMAD1, HPSE, HNMT, BASP1, PGAM1, GSTM3, REG1A, PCDH9, MAPK1IP1L, CLIC3, SAP30,
IVNS1ABP, ZIC1, PBX3, CKM, PDPK1, CRABP2, FKBP11, NKX3-1, CCR1, IGFBP5, FBXL7, LDB3, EXOSC4, TFDP1, RNASE6, COL11A1, DDX42, MKI67, MYL1, PSMD12, SNAI2, COMP, KLK5, SMC1A, EXT1,
EIF4G1, PRPF4, TCF3, PLCL1, NRGN, GJA1, RAD23B, ZC3H13, RGS3, VTCN1, USP1, SGMS1, ATAD2, SIRPA, STX1A, REG1B, ANK3, CHEK1, MGP

Down-regulated or lower (246):
ABCC3, ABCG1, ACKR1, ACSL5, ADD3, ADGRE5, ADRA2A, ALDH1A3, ALOX15B, ANKS1A, APOD, AQP3, ARPC1B, ASCL1, ASNS, ATF3, AXL, BAG1, BNIP1, BPHL, BTG2, BTG3, C3, CA12, CCL21,
CD200, CD46, CD83, CDC37, CDH19, CDK14, CDKN2C, CERS6, CFD, CHMP1B, CHP1, CIAPIN1, CLTB, CNPY3, COBL, COQ8A, CORO2A, COTL1, CPM, CPNE1, CREG1, CSRP1, CST7, CSTA, CTSH,
CXCL14, CXCL8, CYB561, CYB5A, CYBA, CYP4B1, DCTN3, DDOST, DFFA, DIPK1A, DNAJB2, DUSP5, EDNRB, EIF5A, EIF6, ELF3, ERGIC3, ETFA, F2R, F8, FAR2, FBXO11, FCER1G, FEZ1, FLOT1,
FZD1, GAL, GAS6, GFAP, GRB7, GRHPR, GSTP1, GYPC, HAL, HBB, HDAC6, HLA-DRA, HMGCS2, HOPX, HOXB7, HPGD, HSPA1A, HSPA4L, IFT52, IGF1, IKZF1, INPP5F, ITM2C, KCNJ15, KCNMB4,
KRT1, KRT14, KRT17, KRT2, LACTB2, LAD1, LAGE3, LIAS, LIMA1, LITAF, LPL, LYZ, MAN2B1, MAPKAPK2, MAPRE1, MBOAT7, ME1, MEOX2, MFAP2, MGST3, MMUT, MORC4, MOXD1, MRPS18A, MSLN,
MT1E, MT1F, MT1H, MT1HL1, MT1X, MYCL, NDRG2, NFS1, NIPSNAP2, NKG7, NLRP2, NMB, NPIPB3, NQO1, NRN1, OLFML2A, OLFML3, P2RY14, PAQR3, PARP2, PDZD2, PECR, PENK, PGAP3, PHLDA1,
PIGT, PIN1, PIR, PLAT, PLEKHB1, PLEKHF2, PLGRKT, PLPP2, PPA1, PPARG, PPP2R5E, PRAME, PRKD3, PRR7, PSAP, PSPH, PTCH1, PTK7, PTP4A2, PXN, QPCT, R3HDM4, RAB21, RAB25, RBM3,
RCAN1, REL, RELB, RETREG1, RFC2, RGS13, RIPK4, RNF128, RUNX1, S100A11, S100A8, S100B, SAT1, SATB1, SCAND1, SCGB2A2, SCNN1A, SDC4, SERPINF1, SFTPB, SH3YL1, SIAH1, SLC25A14, SLC26A3, SORBS3,
SORD, SPATS2, SPRED2, SPRY2, SPRY4, SRPX, STK17A, STXBP1, SUB1, TACSTD2, TAGLN2, TARBP1, TECR, TESC, TGFA, TGFBR2, TIPRL, TM7SF3, TMEM100, TMEM176B, TMEM183A, TMEM45A, TNFSF10, TOB1, TP53,
TP63, TRAF3IP2, TRAPPC3, TRIM16, TSC22D3, TSPAN13, TSPAN7, TUBB2A, UBE2S, UGT2B28, UQCC1, VAMP8, VAT1, VEGFA, WFDC2, XYLT1, YEATS4, YTHDF1, ZNF329, ZNF551, ZNF91

Gene set: Velnacrine
